Organism: Homo sapiens
Source: Harmonizome dataset Tahoe Therapeutics Tahoe 100M Perturbation Atlas
Set type: drug perturbation
Association: gene-drug perturbation associations by differential expression of gene following drug perturbation
Measurement: gene expression by RNA-seq

Increased expression (100):
GAPDH, ITGA2, ASPH, EXT1, DCBLD2, CYP1B1, HSP90AA1, PLCB1, GLIS3, HIPK2, NR3C1, ATP2B1, RACK1, MT2A, EFNA5, EREG, SEPTIN9, B2M, NFE2L2, VCL, HMGA2, NTN4, TMEM156, LTBP1, RPS12,
FOXP1, INTS6, GALNT2, RAB10, DSG2, NPM1, RASAL2, CDH11, TFPI, RPL12, ENO1, SVIL, ZSWIM6, PALLD, SYT1, RPS3, SMAD3, FTL, NRP1, MBD5, NPAS2, PITPNC1, DSTN, PDLIM5, PARP14,
ARL6IP1, DST, RPL26, SMYD3, LOC102724023, PCDH7, NRIP1, BASP1, IFI6, IL6ST, PXMP2, SFTPA2, BICD1, OSMR, HERC4, IFI16, RPL37A, NXN, RPS19, AEBP2, SIPA1L1, RO60, SQSTM1, FNDC3A, FHL2,
DUSP6, FRMD5, SEMA3C, TNNC1, FAT1, KCNQ5, CAPN2, APLP2, SP100, LYST, IMMP2L, TIPARP, CDC42BPA, ASAP1, ENAH, S100A10, CLIP2, ANKRD17, RPL19, ZC3H12C, LHFPL2, GPATCH2L, VCAN, CAMSAP2, BICC1

Decreased expression (100):
- HSP90B1 (heat shock protein 90 beta family member 1)
- NDRG1 (N-myc downstream regulated 1)
- FN1 (fibronectin 1)
- RBPJ (recombination signal binding protein for immunoglobulin kappa J region)
- P4HB (prolyl 4-hydroxylase subunit beta)
- ERO1A (endoplasmic reticulum oxidoreductase 1 alpha)
- HSPA5 (heat shock protein family A (Hsp70) member 5)
- PTMA (prothymosin alpha)
- P4HA1 (prolyl 4-hydroxylase subunit alpha 1)
- MRPS6 (mitochondrial ribosomal protein S6)
- SPAG9 (sperm associated antigen 9)
- HILPDA (hypoxia inducible lipid droplet associated)
- COPA (coat protein complex I subunit alpha)
- VEGFA (vascular endothelial growth factor A)
- RICTOR (RPTOR independent companion of MTOR complex 2)
- CD109 (CD109 molecule)
- CXCL8 (C-X-C motif chemokine ligand 8)
- ZNF292 (zinc finger protein 292)
- CALR (calreticulin)
- FNDC3B (fibronectin type III domain containing 3B)
- CANX (calnexin)
- SCD (stearoyl-CoA desaturase)
- UBA6 (ubiquitin like modifier activating enzyme 6)
- WDR45B (WD repeat domain 45B)
- S100A6 (S100 calcium binding protein A6)
- RNF145 (ring finger protein 145)
- NAMPT (nicotinamide phosphoribosyltransferase)
- TRIO (trio Rho guanine nucleotide exchange factor)
- PDIA3 (protein disulfide isomerase family A member 3)
- CADM1 (cell adhesion molecule 1)
- CTBP2 (C-terminal binding protein 2)
- RAB6A (RAB6A, member RAS oncogene family)
- HELZ (helicase with zinc finger)
- ARF4 (ARF GTPase 4)
- KDM5B (lysine demethylase 5B)
- BIRC6 (baculoviral IAP repeat containing 6)
- SEC23A (SEC23 homolog A, COPII component)
- SUCO (SUN domain containing ossification factor)
- KMT2E (lysine methyltransferase 2E (inactive))
- TFG (trafficking from ER to golgi regulator)
- TMSB4X (thymosin beta 4 X-linked)
- SOD2 (superoxide dismutase 2)
- KDM3A (lysine demethylase 3A)
- DENND4C (DENN domain containing 4C)
- POLR2A (RNA polymerase II subunit A)
- MAP4K4 (mitogen-activated protein kinase kinase kinase kinase 4)
- PPP2R2A (protein phosphatase 2 regulatory subunit Balpha)
- XPO1 (exportin 1)
- SLC2A3 (solute carrier family 2 member 3)
- GOLGA4 (golgin A4)
- APBB2 (amyloid beta precursor protein binding family B member 2)
- BHLHE40 (basic helix-loop-helix family member e40)
- ESYT2 (extended synaptotagmin 2)
- ZFP36L1 (ZFP36 like 1 zinc finger CCCH-type)
- PHLDA1 (pleckstrin homology like domain family A member 1)
- NUP58 (nucleoporin 58)
- CNOT2 (CCR4-NOT transcription complex subunit 2)
- EPS8 (EGFR pathway substrate 8, signaling adaptor)
- COG5 (component of oligomeric golgi complex 5)
- KPNB1 (karyopherin subunit beta 1)
- SLC5A3 (solute carrier family 5 member 3)
- TGFA (transforming growth factor alpha)
- ZNF207 (zinc finger protein 207)
- ACBD3 (acyl-CoA binding domain containing 3)
- HMGA1 (high mobility group AT-hook 1)
- GFPT1 (glutamine--fructose-6-phosphate transaminase 1)
- KLHL24 (kelch like family member 24)
- PIM3 (Pim-3 proto-oncogene, serine/threonine kinase)
- LCORL (ligand dependent nuclear receptor corepressor like)
- ADAM9 (ADAM metallopeptidase domain 9)
- TMEM165 (transmembrane protein 165)
- POTEF (POTE ankyrin domain family member F)
- IRAK3 (interleukin 1 receptor associated kinase 3)
- KCTD9 (potassium channel tetramerization domain containing 9)
- GRB10 (growth factor receptor bound protein 10)
- HDGF (heparin binding growth factor)
- NFKBIZ (NFKB inhibitor zeta)
- FOS (Fos proto-oncogene, AP-1 transcription factor subunit)
- ZCCHC7 (zinc finger CCHC-type containing 7)
- RPL35A (ribosomal protein L35a)
- SEC31A (SEC31 homolog A, COPII component)
- IGFBP3 (insulin like growth factor binding protein 3)
- INSIG2 (insulin induced gene 2)
- PDIA6 (protein disulfide isomerase family A member 6)
- ATN1 (atrophin 1)
- HNRNPU (heterogeneous nuclear ribonucleoprotein U)
- MON2 (MON2 regulator of endosome-to-Golgi trafficking)
- GPCPD1 (glycerophosphocholine phosphodiesterase 1)
- PLIN2 (perilipin 2)
- PJA2 (praja ring finger ubiquitin ligase 2)
- MARK3 (microtubule affinity regulating kinase 3)
- OGA (O-GlcNAcase)
- MORF4L2 (mortality factor 4 like 2)
- RTN4 (reticulon 4)
- RAB1A (RAB1A, member RAS oncogene family)
- GARS1 (glycyl-tRNA synthetase 1)
- LOC112694756 (uncharaterized LOC112694756)
- KMT2C (lysine methyltransferase 2C)
- DDX60 (DExD/H-box helicase 60)
- RBM39 (RNA binding motif protein 39)

Gene set: Belzutifan_SW 900
Belzutifan perturbation in SW 900 cell line (Tahoe Therapeutics)
